Set: BMPR1A KO MOUSE GSE48092 SAMPLE 1623
Species: Mus musculus
Database: KEA3, kinase perturbations GEO library
Content: genes that change after a single kinase is perturbed (GEO study)

Genes (165):
Ccl27a Pmaip1 Stx7 Rgl3 Plekhf1 Gm10340 Colec12 Enpp2 Prxl2a Dab2 Rdh10 Sfrp2 Vnn1 Polg Pmp22 Cdhr1 Tnnc1 Rpa3 Sema3c Sycp3 Dhdh Steap3 H2-Q5 Stk17b Fgfr2
Pttg1 Got1l1 Tfdp2 Fbxo36 Txnip Grb10 Cyp26a1 Dmrt1 G530011O06Rik Pla2g1b Phlda2 Eif2s3y Snord34 Lgmn Nr2f2 Zbtb25 Slc31a1 Pde11a Slc22a3 Pfkfb3 Ppp1r1a Dock5 Vegfa Slc6a15 Tmcc3
Gli2 Lats2 Insl6 Eya4 Satb1 Igf1r Creb3l2 Tmem106c Spg11 Mea1 Pdk2 Gabarapl1 2610528J11Rik Sfrp1 Mnd1 Pard6b Prkar2b Rnf128 Gm5797 Pknox2 Prox1 Crabp2 Slc2a3 Selenop Mid1
Myl3 Slc2a12 Kdm8 Bphl Rbmx Enpp5 Pgm2 Slc35f2 Cda Vasn Prkce Cxcl12 Micu2 Scp2 Prss23 Dhrs3 Trmt9b Aldh6a1 Pawr Igf2bp2 Sil1 Gbp2 Rlbp1 Gm3636 Tube1
Kirrel1 Matn3 Arrdc4 Tgfbr3 Nudt4 Foxd4 Coq8a Bmp4 Zbtb16 Unc93b1 Ntn1 Ddx3y Cdc25c Akr1e1 H2-K2 Cdkn1c Gm2237 Gm3020 Insig1 Pdpn Naxe Uty Msi1 Slc39a8 Stom
Clic5 Bmpr1a Gsap Atp1b1 Gpc4 Lefty1 Epha7 Adss1 Ptprm Bcap29 Sort1 Gbp2b H2-Ab1 Ccdc138 Tspan9 Cfap300 Pcdh7 St8sia2 Gpc3 Igfbp2 H13 Arhgap29 Ccl27al Wtip Tapbp
Skida1 Lrp2 Slc22a23 Large2 Nt5c3 Slc44a1 Pde1b Greb1l Col1a2 Camk2d Bnip3 Smim14 Rbm24 Igf2 P4ha1
